Set: Rkip Differentiation-Related Features Melanocytic GSE151585 1
Species: Homo sapiens
Database: Enrichr library RNAseq Automatic GEO Signatures Human
Study: GSE151585
Set type: genes differentially expressed between conditions of a GEO RNA-seq study

Up-regulated or higher (250):
USP13, VWA1, SNTB1, CDH19, RADIL, KIAA1755, LINGO1, CLUL1, OR3A2, NCAM2, OR1E1, CAB39, TTLL6, RNF157, DRC10, HYAL4, RP1-317E23.6, MEGF6, CTD-2545G14.7, ITGA4, DNALI1, PCLO, RHOB, PPFIBP2, AURKC,
SLC25A24P1, MAL, NPTX2, EPHA3, EXTL1, RP11-1223D19.1, KCNA3, GALNT16, HSPB2, GPR176, MS4A14, APOL1, CDA, B3GNT9, PCDH20, NGFR, RP11-226E21.4, GOLGA6L17P, ABRA, ANO5, HACD4, EREG, MCOLN3, CHRNE, GPR143,
FRZB, CLTCL1, SLC44A5, RP11-822E23.6, SMIM10L2B, KCNA2, CCL20, ARL2-SNX15, CYB561A3, COL22A1, L1CAM, HSPB6, PTPRD, NRG1, GPRASP3, KIAA1217, EFS, IRF2BPL, GHR, NBPF6, FRG1CP, TEKT4P2, PCDH17, C1orf216, ACHE,
RBM11, ADAP1, HOXD9, BST2, PREX1, HOXC10, FRG1JP, PGAP6, TBC1D8, NBPF4, PDZD7, RP11-136C24.3, DYSF, TSPAN15, CPED1, CSPG4P13, HOXC11, FCRLA, GATD3, CCDC85C, ZNF385A, SORT1, TRIM63, KRABD1, DOK4,
KCNA1, UNC13A, NDRG4, PTGDS, PRAC2, HOXC13, CALY, SNTA1, IFI30, LGR5, NRK, MAFF, ARHGEF28, C21orf91, AC027612.6, GDF15, RXRG, SHROOM2, GPRC5A, IL33R, SLC35G2, RASGRF2, HSPB7, ST8SIA2, MCTP2,
HLX, ATP10A, TTN, TDRD9, SEMA3A, PCDHGA9, BTG3, EYA1, HOXB13, C1QTNF7, HDAC9, RCAN2, LRRN3, SLFN11, NRG2, XAF1, TP63, GASK1A, RP11-834C11.7, SLCO2B1, RPP25, PROS1, BATF, MID2, ZNF737,
TMEM158, MEF2A, ADD3, RP11-309L24.6, GBA1, TMEM54, GAD1, SLC14A1, FREM1, FLVCR2, KCNMB2, DCSTAMP, SPATA22, MS4A7, ARHGEF6, CD4, COX7A1, FMNL1, EYA4, GRAMD2B, CLVS2, KLHDC7B, GRID2, FBLN2, PALM2AKAP2,
INMT, CCDC180, PSMC1P1, MAPK10, CD40, CAVIN3, MPP2, ZNF204P, SLC2A9, TEX11, C1orf54, RUBCN, HEPH, SLC2A6, SALL1, HTR2B, EFHD1, TBC1D1, BEX4, BMS1P10, FAM43A, SHC2, PANX1, AC009336.19, SHTN1,
ABL2, ZC3H12C, MRGPRF, S100B, CPZ, CD68, AL365273.1, SERPINB8, LCNL1, TEKT4, SMPD1, PLXNC1, MOV10L1, CNNM2, KCNT2, OLFML3, NTN1, MTSS1, PCDHB5, PEAR1, PRSS35, TMEM200C, LRP5, FCHO1, ARSG,
NBEAP1, PNMA3, IGDCC4, CECR7, ZNF558, PAX9, CRIP1, UGT2B7, GDPD2, EHBP1L1, EEF1A2, PCED1B, GLB1L, FRG1BP, PABPC4L, L3MBTL4, PCDHGA12, CHODL, MAP3K11, TOR4A, ADGRE5, LIMD2, PID1, LOC102724560, SLC15A3

Down-regulated or lower (250):
SPON1, CES1, CPNE4, MAOB, RPL7P9, CDO1, TNFRSF10C, ELAPOR2, CDC20, SCN5A, CDK1, ELN, CTD-2207O23.12, BMPER, FRAS1, CES1P1, TENT5C, IGFN1, NEIL3, PTP4A3, LY75, SLC4A3, PRH1-PRR4, MAPK13, BNC1,
PCDHGA1, CHRDL2, FAM180A, NXN, MKI67, SH3TC1, SGK1, FOXF2, PCDHGA10, CHRFAM7A, GLUD2, MEGF8, CATSPERT, GRIA3, CMKLR1, KIF18B, MZF1, ZNF804A, GSTM5, FGFR4, ESPNL, TCHH, CENPF, CHN1, IL17RE,
ZFP3, ANKRD6, LDB2, ADH1A, PSMG3, COXFA4L2, SIX2, MTATP6P16, TMEM119, NTRK2, PDE6G, GPR85, PCDHGA3, ALPL, COX6B2, EFEMP1, THY1, SPATC1L, RCOR2, ADH1C, LRRC32, KCNK2, ADH1B, SOX11, PTCHD3,
NXPH4, HOXA7, PINLYP, ASPM, TP53I11, CAPG, CES4A, NEK2, IGF2, PBX3, DSP, STAG3L5P, NLGN3, HCAR1, ZBED10P, SLC16A1, PODN, MYC, RPS16, ISLR, EPHB6, DLGAP5, KCND3, CCNA2, PRC1,
DTX3, PCDHGA2, PZP2P, ZNF300P1, BIRC7, PIMREG, BMP8B, EOGT, KCNJ5-AS1, TSTD1, CLSTN2, PRELP, TLR1, KIF14, SLC4A8, KLF10, PCDHGB2, LMNB1, NUAK1, NGF, SLC16A8, MMP3, NOSIP, PRKG2, PPP1R3G,
HSD17B6, SEMA3F, KCNA4, ELOVL2, PRKCQ, STAMBPL1, TES, MTCO2P16, COL3A1, PLPP3, INSYN2B, COL5A1, KCNS1, PDE1C, P2RY6, GRIK1, CACNA1C, PTGS1, PCDHGA5, CCDC88C, GPR20, MYBL1, RTN1, FNDC1, KRT7,
MGP, KIF4A, RHBDL2, TAC1, C19orf48P, PLK1, ARHGAP21, SLC49A3, TCIM, AL135787.1, RTTN, PTGFRN, TMEFF2, NUSAP1, FAM167A, FRRS1, CD79B, ZNF853, PILRB, DCN, CTB-33G10.1, SLC7A5, TOP2A, SERPINB9, C2,
VSTM4, CTD-3074O7.11, MOK, LANCL3, AOPEP, PIP, TRPV4, PCDHGB1, NUPR1, HOXA6, CTSW, COL16A1, SLC22A23, SULT1A3, FBLN5, DEPDC1, BUB1, PTGER3, SLIT2, HOXA10, ID4, RPL18, UNC5B, CTXND1, HAS2,
CKAP2L, UBE2C, SLC38A5, SNRNP48, NTF3, LUM, FBL, KLRF1, CARD16, MRPS12, ASPNAT, ROBO2, TRIM28, RAP2A, ADGRG2, KIF2C, CEMIP2, AP000936.1, OLFM1, C11orf87, MYCL, TMEM25, LY75-CD302, SHANK2, TROAP,
CDCA8, OLFML2B, PVRIG, DRD1, STRBP, GLP2R, RORA, CLCF1, GFPT2, FAM171A1, ARHGEF4, TRABD2B, GALNT10, SYNE2, TMEM132D, CDK18, NEURL1B, ZNF296, KIF20A, GASK1B, HOXA9, SEMA6D, KIAA1549, CPVL, OXTR
